Organism: Homo sapiens
Source: Enrichr library LINCS L1000 Chem Pert
Set type: genes differentially expressed after treatment with a drug or compound
Resource: https://clue.io/

Up-regulated or higher (95):
LDLR, PDE4DIP, GRN, NR0B2, ANO10, ZCCHC24, MVB12B, DPYSL4, MAP2K2, XBP1, LAMB4, IL27RA, SLC27A3, ALX3, FUT1, LDB3, HAS1, GTF2H3, KIFC3, KCND2, IL22RA1, SLC29A1, CAST, APC2, ERAL1,
GFAP, PCM1, ADAMTS8, EXOSC4, RRAGA, DPP3, ITGA2B, ASRGL1, ZC3H7B, RPA1, BIRC2, NQO2, SMYD3, MTMR7, LDAH, DPT, MEIS3P1, TRIM13, TLCD3A, HNRNPL, KIF18B, HRH4, CLTA, ITM2B, GHR,
NKAPD1, CMAS, APOE, BTF3P11, ITFG2, ABR, GNA11, COPS7B, IDE, ADH5, ANXA9, RFPL2, FLJ42627, DDX28, EPHB1, COPS8, CDH3, DLEC1, NR0B1, IER3, EPHX2, ARHGAP19, PIP4K2A, PYY, ANK2,
KNG1, AASS, ARL3, WASHC3, IGFBP1, SPICE1, JPT2, CDC25B, CIZ1, BZW1, NBR1, PGRMC1, NCR3, CEND1, ATP6V1E1, GRWD1, GYS1, WWC2, RTN3, KCNJ12

Down-regulated or lower (51):
ZNF79 ZNHIT3 EIF4ENIF1 ASMT ZSCAN16 STX1A IL16 ZNF839 HBB ZPBP ARTN EIF4B ZYX ZZEF1 CD24 CAPN1 CHIC2 EFNB3 APOB EIF5A SCRN1 BAHCC1 ANK2 ZNHIT2 BAZ2A
BEND5 ATN1 ERAP1 RADX ZSCAN12 ZNF783 ATP2A3 C2orf68 CEACAM5 MTF2 ZNHIT6 CDK16 GINS2 RMC1 MYL9 ARHGAP33 DNTTIP2 ATP9B AAK1 ZNF787 CGGBP1 TNFRSF21 GCAT DAXX MPZL1
ZNF862

Set: CPC006 PL21 6H-pac 1-10.0
